F0447-0125
Homo sapiens, DSigDB

Evidence: expression signature from Connectivity Map microarrays

Down in MCF7 cells (20):
- SOX4 (SRY-box transcription factor 4)
- RET (ret proto-oncogene)
- PEX11A (peroxisomal biogenesis factor 11 alpha)
- HES1 (hes family bHLH transcription factor 1)
- UGCG (UDP-glucose ceramide glucosyltransferase)
- SULF1 (sulfatase 1)
- RBPMS (RNA binding protein, mRNA processing factor)
- DLC1 (DLC1 Rho GTPase activating protein)
- ELF3 (E74 like ETS transcription factor 3)
- PRR15L (proline rich 15 like)
- BRINP3 (BMP/retinoic acid inducible neural specific 3)
- ARID5B (AT-rich interaction domain 5B)
- IGFBP5 (insulin like growth factor binding protein 5)
- RGS16 (regulator of G protein signaling 16)
- MMP16 (matrix metallopeptidase 16)
- MYB (MYB proto-oncogene, transcription factor)
- FUT9 (fucosyltransferase 9)
- EPHA4 (EPH receptor A4)
- SLC6A14 (solute carrier family 6 member 14)
- NR2F2 (nuclear receptor subfamily 2 group F member 2)

Up in MCF7 cells (61):
ABHD4, ADM, AKR1B10, AKR1C1, AKR1C2, AKR1C3, ATF3, BRF2, CBR3, CHAC1, CREM, CYP1A1, CYP1B1, DDIT3, DNAJB4, DUSP5, FECH, FOSL1, FTL, GABARAPL1, GABARAPL3, GADD45A, GCLC, GCLM, GDF15,
GPX2, HMOX1, HSPA1A, HSPA1B, HSPA6, IFRD1, IL15RA, LRP8, MAFF, MAFG, MIR22, MIR22HG, OSGIN1, P2RY6, RGCC, RIT1, SEL1L3, SLC1A4, SLC48A1, SLC7A11, SQSTM1, STYK1, SYNM, TRIB3, TRIM16,
TSKU, TXNRD1, UGT1A1, UGT1A10, UGT1A3, UGT1A4, UGT1A5, UGT1A6, UGT1A7, UGT1A8, UGT1A9

Down in PC3 cells (17):
IL1B, SOX9, RGS2, TENM4, COL5A2, ABI3BP, HAS2, SPRY1, FOXA2, GBX2, SPRY4, BHLHE40, PLPP3, FZD8, OTULINL, LIF, PLAT

Up in PC3 cells (41):
ABHD4, HSPA1A, OSGIN1, RIT1, BAMBI, SQSTM1, SLC7A11, GCLM, SLC30A1, MIR22, HMOX1, BRF2, HSPA4L, NCOA3, DNAJB4, ZSCAN31, MAFG, HERPUD1, GCLC, DNAJB1, ZNF473, AKR1C1, ATF3, ADM, AMIGO2,
ADAMTS1, AKR1C3, HSPA1B, AKR1B10, GABARAPL3, CHAC1, GABARAPL1, UGDH, DNAJB9, TRIM16, HSPH1, AKR1C2, DDIT3, HSPA6, SLC3A2, MIR22HG
